# CPC006 PC3 24H-BRD-K89329876-40.0

Organism: Homo sapiens
Source: Enrichr library LINCS L1000 Chem Pert
Set type: genes differentially expressed after treatment with a drug or compound
Resource: https://clue.io/

Up-regulated or higher (12):
- EXOSC4 (exosome component 4)
- TGFB2 (transforming growth factor beta 2)
- CRYGA (crystallin gamma A)
- ZNF512B (zinc finger protein 512B)
- P4HA2 (prolyl 4-hydroxylase subunit alpha 2)
- GCAT (glycine C-acetyltransferase)
- PHKB (phosphorylase kinase regulatory subunit beta)
- ABHD2 (abhydrolase domain containing 2, acylglycerol lipase)
- AQP1 (aquaporin 1 (Colton blood group))
- CRYGC (crystallin gamma C)
- DCSTAMP (dendrocyte expressed seven transmembrane protein)
- OXCT1 (3-oxoacid CoA-transferase 1)

Down-regulated or lower (21):
RPAP1, ADAMTS7, ERO1A, ZNF83, COMT, TMEM267, CACNB2, ZNF821, TCOF1, CNOT8, ZNF862, KCND3, NRTN, METTL4, CNOT3, CASKIN2, APOE, ASF1A, IL27RA, NRSN2, BEX4
